Gene set: Dehydrocorydaline
Species: Homo sapiens
Database: Enrichr library LINCS L1000 Chem Pert Consensus Sigs
Set type: genes differentially expressed after treatment with a drug or compound
Resource: https://maayanlab.cloud/sigcom-lincs/#/Download

Up-regulated or higher (246):
PHF8, TGFB1, TSPAN12, OLFM4, CD69, ACTB, PLAC8, IGFBP4, RAB20, CLIC3, KLHL41, NOP53, SLC38A4, RAB25, CXCR4, MICU2, S100A12, LGMN, SLC38A2, RAB7A, IGF1, L1TD1, SMS, GRB14, CTSW,
NAPA, PSG5, CHMP6, NR4A2, KLK6, BASP1, FAM3C, BCL2L1, ELF5, MCRS1, ADAM9, WSB2, NPC2, KCNN2, TIMP1, HPRT1, ADIRF, SLC25A6, CST7, AKR1B1, ID2, LTF, CCL19, DLC1, NANOG,
LBH, DLD, FCGRT, FBL, CYP1B1, TBX3, GSTA1, SAMSN1, ADRB2, NAP1L3, DNAJB6, STK10, TRIM13, AKR7A3, SH2B3, CYP4F3, TCIM, DCPH1, SDS, LY6E, OSBPL8, PLEKHA5, UBA1, HERPUD1, COPS7A,
UBL3, PLCB3, IL32, ZNF185, BAG3, DNAJC15, RNASE6, CHAC1, PFN1, SLC35D1, CCDC92, STK32B, PLAAT3, TRIM2, GABARAPL1, ASRGL1, MYBPC1, MYO1F, TMEM158, PLTP, SERPINB6, RBM3, WDR45, MAGEA4, CCNA1,
ETS1, GSTO1, ING3, EMX2, POLR1D, GTF3A, CDK8, ZMAT3, GNG11, CPA3, TFF3, MSRA, TGFB1I1, NUDT11, PRKACB, CCNG2, NBL1, KLK3, KCTD12, SPART, PCSK1, UXT, PTGDS, TFF1, TBC1D4,
GZMK, DYNLT1, CRCT1, TPSB2, FXYD3, ZBTB18, AKAP7, CHP1, COTL1, HAMP, AKR7A2, S100A6, GALNT3, FGFR1, JAM3, SLC5A6, SLC35F2, ARMCX2, SLC19A2, STK24, PNKP, BEX4, LIMA1, MED15, AKT1,
CHGB, CAPN6, ASNS, UFM1, ARMCX5, NKG7, SNAP25, SH3BGRL, NR2F2, JADE2, CITED1, PMM2, NAV3, TPSAB1, CDH1, IKZF1, TARP, IL13RA2, NPTX2, TYROBP, VPS4B, EPCAM, GABRP, SMURF2, TRAPPC3,
LIPG, FUCA1, KCNK3, HMGN5, TSPYL5, GMPR, RGS2, CARTPT, RNF19B, CHST2, RBM48, MCOLN1, SNRPD2, ASMTL, CTSB, COX7A1, SORD, FXYD5, HOPX, ATP5MF, GALNT11, KLK2, CLIC5, NAXD, FIS1,
PRAME, PRDX4, TRIP6, RNF6, TRIB2, AMIGO2, CYP2A6, PHACTR2, CCND2, KRT7, RBM38, OGN, ALDH1A2, IL33R, NFATC3, CLDN4, ITK, CD8A, UBB, KCNE4, RPS4Y1, ST6GALNAC5, DUSP5, GNAS, NEFH,
MLPH, PXN, GPSM3, DCLK1, INSM1, CTH, CCNG1, ACSM3, TBXAS1, TXNIP, AKAP12, CDC42EP3, PLA1A, LSR, CRYL1, IGFBP2, WT1, HTR2B, DNAJB14, SRPX, CUL1

Down-regulated or lower (244):
IRAK3, ZNF721, KYNU, TKT, CYP4B1, SPSB1, CCNB1, CSTA, IL1R1, TARBP1, AKR1C1, TOMM20, RASGRP1, PPP1R13B, SOX11, SYNE2, KDM5A, TFPI, S100A9, DDX42, GUCY1A1, ACKR3, AKR1B10, SULF1, EFNA1,
ALDH3A1, C2CD2, CPD, SCCPDH, ZW10, TNFAIP3, ACVR1B, EIF4G1, BCL6, ALDH2, MRTFB, PAPSS2, JCAD, THY1, SOX9, CLDN10, SULT1C2, JPT2, MAB21L2, MARCKS, CDC42, DHRS9, FBXW7, HMBOX1, THBD,
GOLGA8A, STC1, B4GALT5, S100A8, LRRFIP1, VNN1, SLC12A2, GOLGA8H, ALCAM, ZNF423, MMP12, HSPD1, IFNGR1, TF, MAP4K4, HSPA2, IFI6, GRB10, MBD2, CD58, MMD, FADS1, CASP2, ABLIM1, SPATS2L,
AQP3, TSPAN3, MATN2, GFOD1, RBBP8, INSR, SYNM, SRC, BCAT1, PPT1, NBN, SLPI, MYO5C, CYB5A, MKI67, GSTM3, KLHL23, CLDN8, HILPDA, GDPD5, IGFBP6, ARHGAP32, HACD2, CCL20, LAMP3,
CALML5, CRELD2, PENK, ATP9A, COG7, SLC35E3, SORBS1, CARMIL1, ARL4A, CXADR, IFI27, CSRP2, RAI14, HACD3, RELN, PIGZ, CAMSAP2, HYOU1, COL3A1, EPHX1, ID4, AIM2, IL1B, TYRP1, SHB,
DCUN1D4, OLFML2A, PITX1, NRP1, CHN1, CXCL5, AGT, COCH, CHI3L1, ABCG2, CRYAB, DHFR, CCNE2, ADGRG1, HEBP1, MAPK14, PPDPF, CUX1, TBX2, ZNF706, BMP4, MCTP1, AUTS2, RAB5C, BHLHE41,
STEAP3, ADAM10, CFI, NQO1, FABP4, TNS3, PON2, AP1S1, APH1A, FZD6, CTTN, FGFR4, LGALS3BP, GPER1, LY6D, RCN2, EHBP1, INAVA, SQOR, TOX3, MPZL2, FAIM, TNFAIP6, PIK3C2B, CDK2AP2,
GLUL, TFDP2, CFAP298, LPP, ANOS1, CHST15, MAP2K5, AFP, CLU, ATP6V1C1, YWHAB, CREBZF, TRIB3, NPIPA1, MYB, NETO2, FGG, RAD51C, DDX21, EMP2, PLCB1, AKR1C3, PLA2G4A, ANO10, NCF2,
FOSB, STT3A, AREG, TMEM50B, GNAI1, ADM, CXCL8, LPL, FGFR3, MYRF, TMEM45A, CA12, CPE, PER2, TGIF2, ASPH, COL11A1, CAP2, PLP1, TSPAN4, RTN3, CCDC47, AKR1C2, SELENOP, EIF5,
VPS35, FABP7, RIPK2, TUBB2A, HEY1, MYO1B, ATP8B1, UBR5, NOD2, SCD, AQP1, AGPS, CDKN2C, CP, ALDH5A1, MME, RAPGEF5, TREM1, ENDOD1
